Set: Sickle Endonucleases Donor Templates GSE131387 4
Species: Homo sapiens
Database: Enrichr library RNAseq Automatic GEO Signatures Human
Study: GSE131387
Set type: genes differentially expressed between conditions of a GEO RNA-seq study

Up-regulated or higher (250):
FOSL2, STOM, SLC7A6, PLK3, GAS7, LPAR5, FTL, TNFRSF10D, OGFRL1, SLC2A3, VWCE, HDAC5, TP53INP1, ATP8B4, XPC, INKA2, PLEC, VGF, AC018755.18, BLOC1S2, TRIAP1, ABHD4, LMNA, PHPT1, ATF3,
PLK2, TIMP1, SIGLEC14, SAT1, BTG2, TRIM38, EPS8L2, NCOA3, UBE2F, IER5, MAN2B1, RPS27L, PTPRE, DGKA, DCP1B, CYFIP2, IL33R, MFGE8, IL9R, CDC50A, CD70, BAX, VIM, WWC3, CCNG1,
MDM2, ABLIM1, MTUS1, ADGRG5, NCOA4, SPI1, CD9, TPSAB1, S100A11, SORL1, BHLHE40, CXCL8, CD55, CDKN1A, EEF2, RRM2B, TRIM5, SQSTM1, TP53I3, ZNF385A, PPP1R18, CST7, ITPR2, RGS12, C11orf24,
SMOX, GOLIM4, ANPEP, ANXA4, NOTCH1, TIMP3, DLG5, NEURL1B, POLH, PPP1R15A, CMBL, ISCU, ARPC2, EDA2R, DRAM2, PLIN2, JUNB, TNFRSF10B, CDCP1, LAMC1, HERC5, CHST11, BBC3, NR4A1, CD68,
APOBR, TENT5A, EIF3H, DDB2, PLP2, CKAP4, GBP4, TMT1A, FCER1A, PRKY, DRAM1, STAB1, RPS6KA1, RNF19B, PRKX, TUBB6, CD52, SFXN3, MSN, SEMA7A, SH2B3, BIN2, GCSAML, CYTL1, TPM4,
CTSD, CSF1, CRACR2B, TTYH3, PADI4, PPM1D, FAS, ARRB2, LRP10, CYP1B1, IGFBP7, PTPN6, AC007325.2, ADGRE2, PLXNA2, ADA, PLXNB2, CALR, CD38, ARHGAP22, ACTN4, UBASH3B, GLT8D1, RGS10, FOS,
SH2D2A, EVI2B, EGR1, LIF, PIDD1, VWF, THBS1, F11R, APOBEC3C, ADA2, UBXN1, LATS2, ACTA2, SESN1, PITPNM1, GDF15, CCNA1, APP, PPP1R16B, SESN2, PHLDA3, DENND1C, AGRN, ID2, ASCC3,
TRIM22, PSME4, LIMS1, PTK2B, NTRK1, ACADVL, SH3BGRL3, FRY, TGFB1, CD44, HSPG2, ARHGEF3, PTP4A1, ABHD2, LAPTM5, IL4R, LAT, AEN, TRANK1, FDXR, NEU1, GCC2, ZYX, SH3BP1, MAMDC4,
GPX1, RFLNB, DENND2D, TPT1, LRP1, STK17A, MMP14, MAST4, CAVIN1, SCHIP1, ADCY6, YPEL3, PIK3AP1, SMIM3, DDIT4, CMIP, TNFSF4, ZMAT3, VWA5A, MAFF, LPXN, MMP2, ARHGEF6, RAB13, RDH10,
NACC2, SLC22A17, RRN3, FBXO22, ABCC1, TPP1, PSTPIP2, MICAL2, TLE5, CD34, TSPAN11, STK10, NYNRIN, PIM1, TMBIM1, SIPA1L2, GNA15, UBALD2, CAP1, RUNX3, CXCR4, GADD45A, MAP4K4, FAM117A, SRGN

Down-regulated or lower (250):
AACS, ACACA, ACAP3, ACAT2, ACLY, ACP4, ACSS1, ACSS2, ADD2, ADISSP, AHSP, ALAD, ALDH1A1, ALDOC, AMD1, ANKFY1, ANKRD27, APOC1, ATAD5, ATP5MC1, BLVRB, C21orf58, CA1, CAD, CAPN15,
CAPRIN2, CCDC85B, CD320, CDC45, CDCA4, CDCA7, CDH1, CDK4, CENPM, CHST13, CHST2, CHTF18, CLCN6, CNRIP1, COL18A1, COX8A, CREBZF, CSF2RB, DDX11, DHCR24, DHCR7, DHFR, DIPK1B, DNAJA4, DOT1L,
DSN1, DUT, E2F1, E2F8, ECI2, EIF5A, ELOVL6, ENOSF1, EPHB4, ESPL1, ESPN, FADS2, FAM178B, FANCA, FASN, FBN1, FDPS, FN3K, FREM1, FRMD6, FUS, GATA1, GATD1, GEMIN4, GIGYF1,
GINS2, GPT, GUCD1, H2AZ1, H6PD, HBA1, HBB, HCFC1, HDAC7, HELLS, HMGCS1, HNRNPA0, ICAM4, ICMT, IDH1, IGLL1, INF2, ING5, INSIG1, IVNS1ABP, KCNH2, KCTD15, KEL, KIF18B, KLF1,
KLHDC3, KNTC1, LDB1, LHFPL2, LMNB2, LPCAT3, LRP11, LRP8, LRRC45, LSS, MACROD1, MAGED1, MAN2A2, MARCKSL1, MAZ, MBD3, MBOAT2, MCM2, MCM3, MCM4, MCM5, MCM6, MCM7, MED16, MID1IP1,
MIF, MINK1, MPZL1, MRPL17, MSH5, MSH6, MT-ATP6, MT-CO1, MT-CO2, MT-CO3, MT-CYB, MT-ND1, MTATP6P1, MTG1, MTHFR, MTRNR2L1, MTRNR2L10, MTRNR2L12, MTRNR2L4, MTRNR2L6, MTRNR2L8, MVD, MVK, MYBL2, MYC,
MYO15B, NAA38, NBEAL2, NECTIN1, NFIA, NME4, NOP56, NREP, NUP160, ORC6, P2RX5, PAFAH1B3, PAQR4, PASK, PCSK9, PCYT2, PFAS, PGP, PHGDH, PIEZO1, PIGQ, PKLR, PKMYT1, PLCXD1, PLD4,
POLD1, POLE, PPP1R3E, PRDX2, PRKAR2B, PRKDC, PRXL2B, PUS1, PXMP2, PYCR1, RAN, RASGRP2, RCCD1, REC8, RECQL4, RHOBTB2, RIPOR3, RNH1, RREB1, RTEL1, RYR3, SAPCD2, SCD, SFI1, SGPP1,
SIGIRR, SIRAL2, SIVA1, SLC16A1, SLC25A1, SLC25A22, SLC26A2, SLC29A2, SLC2A14, SLCO4C1, SLFN11, SLFN13, SPTA1, SPTBN2, SREBF1, SRSF1, SRSF2, SRSF7, ST6GAL2, STMN1, STRA13, TAL1, TARBP1, TFDP1, TFR2,
TFRC, TGM2, THOC6, TIMELESS, TK1, TLE1, TLN2, TMEM106C, TMEM109, TMSB10, TNXB, TONSL, TPM1, TRIB2, TSPAN32, TST, TTLL12, TUBGCP5, UHRF1, UNG, WDR90, WEE1, XRCC3, ZFPM1, ZNF276
